Organism: Homo sapiens
Source: Enrichr library LINCS L1000 Chem Pert
Set type: genes differentially expressed after treatment with a drug or compound
Resource: https://clue.io/

Up-regulated or higher (155):
ACKR4 ADCYAP1 ADH5 ADRA2B AGO2 AK2 AKR1C3 ALDH18A1 AMDHD2 ANXA11 AP2S1 APOE APOOL AQP1 ARHGAP33 ARHGAP35 ARID5B ARL8B ARMC1 ARSD ART1 ASPA ATP11A ATP1A1 ATP5F1D
ATXN10 BAHCC1 BCL6 BCR BRD3OS C11orf71 C5 CAPN10 CARMIL1 CAV2 CAV3 CBX3 CCND2 CD244 CD44 CD47 CDC20 CEBPD CEP76 CERS4 CFH CHD8 CLDN7 CLU COL1A1
COPS7B COPZ2 CXCR5 CYTH1 DCAF11 DCTD DDX28 DGCR11 DHRS7 DICER1 DUSP5 EDA EI24 EIF4E EMC7 EN1 EPB41L3 ESR1 ETF1 FOXC2 FZD3 GGCX GPR107 GTF2H2B HNF4G
HOMER2 HSP90B1 HSPG2 HUNK HUS1 IFT81 ITM2B JPT2 KAT8 KCND3 KCNQ2 KDM4A KIF18B KIF22 KIF5C KIRREL1 LAMB4 LAMP2 LAP3 LHCGR LMX1B LOC145678 LOXL3 LUM MAP2K2
MEIS3P1 METTL16 MIA2 MLN MT1G MTMR7 NBR1 NCR3 NEU2 NOS3 NOTCH1 NPTN NPTX1 NRXN2 NSUN6 NTHL1 NTRK2 OR2B2 PATJ PAX4 PHKB PID1 PLCE1 PPFIBP2 PPIA
PRCP PRDX1 PRKAG2 PRKCI PSMB5 PUM3 RAD50 RAD51C RAP1GAP RNGTT RTN3 SRC SYK SYTL2 TAF1A TAF4 TAOK1 TBC1D1 TG THAP1 TM9SF1 TMPRSS3 TRIM13 UBE2C UGCG
UTP14A WFDC8 ZNF148 ZNF407 ZNF768

Down-regulated or lower (104):
HEBP1, OXCT1, ARHGAP25, COL4A6, CREBBP, ARPC2, EED, BCAT1, EIF2B3, ENPP2, CXCL12, ELP5, CFHR2, STAT5B, HS3ST1, ASMT, CRB1, ADAM23, ADRB1, HRK, QTGAL, RXYLT1, SIRAL2, BNC2, PTK2B,
CCR10, PGRMC1, CCL19, CTAG2, CHN2, FOXO4, CRYZL1, ELF4, CDC42, DDX3X, SMNDC1, DDR1, CAPNS1, FBXW4P1, DAXX, SNTB2, USP14, PIK3R4, ADGRB3, CALM1, IPO13, CASKIN2, RFX5, BABAM2, PSMD10,
AP3S2, SKIC2, INPP1, GATA3, BCAT2, COIL, BEND5, HLF, FKBP8, MAPKAPK2, CACNB1, COL5A1, CASP10, ETV6, ICAM3, LRRC15, CUL3, CREBL2, GABRA4, ACOT7, CCL18, DAG1, EFR3B, CTSE, AMBN,
ADK, C1orf159, DICER1, FOXK2, COPB2, CHEK2, AKR1C1, ADAMTS2, ATXN7L1, PCM1, SEC61A2, ATP6V1D, SQOR, ARL1, HESX1, HNRNPH2, CEP97, PPAT, CDK1, C10orf95, B4GALT1, AURKA, CTTN, CDV3, RECK,
SESN1, FLOT1, RPN1, CD6

Set: CPC006 HT29 6H-su11652-10.0
